Set: BRD-K85606544_HKI-272_HT29_6.0_h_10.0_um
Species: Homo sapiens
Database: Harmonizome dataset LINCS L1000 CMAP Signatures of Differentially Expressed Genes for Small Molecules
Set type: small molecule perturbation
Association: gene-small molecule associations by differential expression of gene following small molecule perturbation
Measurement: gene expression by L1000 assay

Increased expression (34):
ACAT2, CAV2, CFD, CYP51A1, DDIT4, DHCR24, DHCR7, EBP, ERG28, FADS1, FADS2, FASN, FDPS, FTH1, GLUL, HMGCR, HMGCS1, HMOX1, IDI1, INSIG1, KLF6, LDLR, LSS, MAFB, MSMO1,
NPC1, NSDHL, SC5D, SCD, SLC7A11, SQLE, TRIB3, TSC22D3, VNN1

Decreased expression (11):
- ID3 (inhibitor of DNA binding 3)
- PTGS2 (prostaglandin-endoperoxide synthase 2)
- HMGA2 (high mobility group AT-hook 2)
- RGS2 (regulator of G protein signaling 2)
- DKK1 (dickkopf Wnt signaling pathway inhibitor 1)
- MYC (MYC proto-oncogene, bHLH transcription factor)
- TSEN2 (tRNA splicing endonuclease subunit 2)
- MAGED1 (MAGE family member D1)
- ENC1 (ectodermal-neural cortex 1)
- NR4A2 (nuclear receptor subfamily 4 group A member 2)
- HEY1 (hes related family bHLH transcription factor with YRPW motif 1)
